Set: Herpes Simplex Hsv-1 Infected GSE103763 1
Species: Homo sapiens
Database: Enrichr library RNAseq Automatic GEO Signatures Human
Study: GSE103763
Set type: genes differentially expressed between conditions of a GEO RNA-seq study

Up-regulated or higher (249):
ABCA1, ABHD17C, ABL2, ACKR3, ACSL1, ADAM12, ADCY8, AGO2, AHR, AIFM2, AKR1B1, AP1S2, ARMC9, ASB1, ATP13A3, ATP2B1, BCL2A1, BIRC3, BMP2, BTG3, C2CD2L, C2CD4A, C9orf72, CA12, CADPS2,
CCL20, CDCP1, CDH13, CDH15, CDK2AP2, CH17-472G23.4, CHST15, CLDN1, CLDN12, CLGN, CNIH3, CNST, COL7A1, COLEC12, CPEB4, CREB5, CSF2, CSF3, CSGALNACT2, CXCL1, CXCL2, CXCL3, CXCL5, CXCL6, CXCL8,
CYB561, DEDD2, DERL3, DGKE, DNAJB11, DNAJB9, DNAJC1, DNAJC3, DNER, DOCK5, DUSP5, DYRK3, EDEM1, ENTPD7, EREG, ERN1, ERO1B, FAM219A, FGD4, FGF2, FICD, FKBP11, FOSL1, FST, G0S2,
GABRA2, GAREM1, GCH1, GDF15, GJA3, GJB2, GK, GLIS3, GMPPB, GPR68, GREM2, GTPBP2, HERPUD1, HID1, HIVEP2, HM13, HMGA2, HSD11B1, HSP90B1, HSPA5, HTR7, HYOU1, ICAM1, IER3, IL11,
IL13RA2, IL18R1, IL1B, IL24, IL33, IL33R, IL6, INHBA, INSYN2B, IRAK2, ITGA2, ITPR2, ITPRIP, JARID2, KCNG1, KCNMA1, KIF21B, KLF5, LAMB3, LIF, LRP8, LRRC8C, MAFF, MAFG, MANF,
MCTP1, MCTP2, MFSD2A, MLKL, MMP1, MMP10, MMP12, MMP3, MT1E, MT2A, MTHFD2L, MXD1, NAMPT, NAMPTP1, NFATC2, NFKB2, NFKBIA, NFKBIZ, NIPA1, NPAS2, NPC1, NPTX1, NRIP3, NT5E, NTN1,
NUCB2, NUS1, OGFRL1, OSGIN2, P2RX7, PAG1, PALM2AKAP2, PARM1, PCDH1, PDIA4, PID1, PIGA, PIK3CB, PIM3, PLA2G4A, PLIN2, PNP, PNPLA8, POU2F2, PPP1R15A, PRDM1, PREX1, PRRX1, PTGES, PTGFR,
PTGS2, PTHLH, RAB31, RASD1, RASGRF2, RASSF8, RCAN1, RELB, RFX8, RGS4, RIPK2, RP11-170N16.2, RPLP0P2, RPS6KA3, RPSAP52, SAMD4A, SAT1, SDF2L1, SEL1L, SEMA5A, SEMA6D, SERPINB2, SERPINB7, SERPINB8, SH2B3,
SHH, SLC11A2, SLC16A6, SLC19A2, SLC22A15, SLC22A4, SLC25A37, SLC33A1, SLC39A14, SLC39A8, SLC43A3, SLC7A2, SMOX, SOCS2, SOD2, SOWAHC, SPRY2, SPRY4, SSH1, SSTR1, STARD4, STC1, STX11, SYNM, SYT7,
SYVN1, TCIM, TIPARP, TMED5, TMED7-TICAM2, TMEFF2, TMEM132B, TMEM158, TMEM38B, TMX4, TNFAIP3, TNFSF15, TREM1, TRIM25, TSPYL2, UCN2, UPP1, UTP25, VEGFC, VNN3P, WTAPP1, ZC3H12A, ZC3H12C, ZFAND2A

Down-regulated or lower (250):
ABCA8, ACTB, ADAMTS8, ADGRA2, ADGRG6, ADH1B, AHNAK2, ANGPT1, ANGPTL2, ANKRD13A, ANO4, ANXA1, APOBEC3C, AQP3, ARHGAP28, ARID5B, ARSI, ATP2B4, BDH2, BMP4, BOC, C1R, C1S, CAV1, CAVIN2,
CCDC14, CCDC8, CCDC80, CD248, CD4, CDH6, CFTR, COL1A1, COL1A2, COL3A1, COL4A6, COL5A1, COL5A2, COLEC10, CPZ, CRISPLD2, CROT, CSDC2, CSRP1, CTSC, CXCL12, CYTL1, DAAM2, DCN, DDAH2,
DHRS3, DNAH5, DPYSL2, DPYSL3, DTX4, EDIL3, EFCC1, EFEMP1, EPB41L2, ERBB2, EVL, F2R, F3, FAM171A2, FAT4, FBLN1, FBLN5, FBN1, FES, FGFR4, FGL2, FHL1, FHL2, FIBIN, FKBP9,
FRY, FSCN1, FZD7, GAS1, GAS6, GCLC, GLIPR2, GLT8D2, GM2A, GSN, GSTK1, HEG1, HIC1, HOXA5, HR, HS6ST1, HSPA2, HSPB1, HTRA1, IGF1, IL16, IRS1, ITGA4, ITGA8, JADE1,
KALRN, KANK2, KIF26B, LAMA2, LAMA4, LBH, LDB2, LIMCH1, LOXL1, LOXL3, LTBP2, LUM, LXN, MAN1C1, MAP3K6, MARCKSL1, MASP1, MCC, MDK, MFAP2, MFAP4, MGMT, MITF, MMP23B, MPPE1,
MRGPRF, MTCL1, MTUS1, MXRA5, MXRA8, MYL9, MYLK, MYOCD, NAGA, NBPF3, NIPAL3, NIPSNAP1, NREP, NSG1, NXN, OLFML2A, OLFML3, PALM, PCDH18, PCOLCE, PDE5A, PDGFD, PDGFRA, PDGFRB, PDLIM1,
PDLIM2, PHLDA3, PIEZO2, PKDCC, PLEKHA2, PLEKHA6, PLPP1, PLPP3, PLXDC2, PMP22, PODN, PPP1R3C, PRICKLE1, PROS1, PRSS12, PRUNE2, PSD3, PTGER2, PTGIS, PTK7, PYGL, QSOX1, RAB30, RARRES2, RASL11B,
RASL12, RASSF2, RBMS3, RCAN2, RECK, RGS2, RHOBTB1, RHOU, RNF150, ROBO2, ROR2, S1PR1, SAMD11, SAMD12, SCARA3, SCN4B, SCN7A, SDC1, SDC2, SELENBP1, SELENOP, SEMA3B, SESN3, SGCD, SGK1,
SKP2, SLC2A4RG, SLC4A4, SLC8A1, SLITRK6, SMAD6, SMIM43, SMPDL3A, SNCAIP, SOX4, SOX6, STK32B, STMN1, STOM, SVEP1, SYNPO, TAGLN, TBC1D2B, TBX5, TCAF1, TCF4, TEAD2, TEK, TGFBI, TGM2,
THY1, TLN2, TMEM150C, TMEM176A, TMEM176B, TMEM35A, TMEM98, TNFRSF19, TNFRSF21, TNS2, TP53I11, TP53I3, TRIB2, TRIM22, TSPAN11, TSPAN12, TSPAN2, TUBA1A, TXNIP, UBA7, VCAN, VGLL3, WFDC1, WNT2, ZNF608
